# LJP006 SKBR3 24H-QL-XII-47-1.11

Organism: Homo sapiens
Source: Enrichr library LINCS L1000 Chem Pert
Set type: genes differentially expressed after treatment with a drug or compound
Resource: https://clue.io/

Up-regulated or higher (163):
MED13, MED1, WNT5A, IER3, RBM15B, ANKRD10, SLC24A3, IRS2, TIPARP, ELL2, NAMPT, RRAS2, DENND5A, CALML5, HMOX1, UBXN7, GADD45B, GPRC5A, POLI, ACBD3, DDB2, DDX17, TFPI, CD55, WAC,
TAB2, STAG2, NR3C1, PLK1, SLC31A2, CDC34, PPBP, SEC24B, IFRD1, CDK13, TGFBI, ZC3H11A, CLK4, LGALS3, IRS1, NRN1, INTS6, H2AC6, BACH1, TFF1, KRAS, RETREG1, UBE2C, CEP350, LYST,
ABCA1, BTG1, H2BC12L, TCF7L2, BASP1, ATXN1, HBP1, WEE1, PSPC1, PYGL, KHDC4, CDKN1B, YTHDC1, BCL6, MGLL, SLC19A2, BLVRA, KYNU, TSC22D2, KRCC1, CHIC2, MBNL2, SIK3, TGIF1, PCGF1,
POPDC3, EP300, AKAP13, KCMF1, TFF3, ZNF24, QKI, RYBP, TNFAIP6, CAPN2, PPP1R15A, H2BC12, APOLD1, FOXD1, ZMYM5, PLIN2, SNX11, RPP38, TASOR, DYRK1A, TNIP1, DIAPH2, RAPGEF2, ANKRD28, DUSP14,
H2BC5, DUSP1, CBR3, CRISP3, CDK12, ADM, TUBB2A, NFAT5, UPF2, RIOK3, RHOBTB3, UBAP1, PPM1D, NOTCH2NLA, KDM3A, MINDY1, CDC14B, SETD5, MXI1, CREBBP, PNRC1, SLC16A6, AURKA, RNF19B, CYP1A1,
SWAP70, ZNF292, KDM5B, PFKFB3, RAB9A, ZMYM2, S100P, PTPN12, PDLIM5, MARCHF6, N4BP2L2, HEY1, H1-0, TUT7, FOXO3, GLUL, ZNF451, SIRT1, SQSTM1, FGF13, FZD5, SAT1, CCNG2, RAB5A, MID1,
TAX1BP1, SERTAD2, HES1, RO60, HILPDA, PCF11, DCAF10, YPEL5, CREB1, PDGFC, RLF, TBC1D15, CITED2

Down-regulated or lower (185):
ACLY ACSL3 ADD3 ADGRL2 ADIRF AEBP1 AGT AHCY AKT1 ALB ALDH1A2 ALOX5AP ANPEP APOH APOL1 AQP1 ARPC1B ATP6AP2 ATP6V0E2 BCAT1 BECN1 BST2 C3 CALD1 CALM1
CAPZB CCR2 CD177 CD24 CD47 CD52 CEACAM1 CFB CFH CFI CHGB CKLF CLEC2B CLU CNN1 COL3A1 COL4A5 COL4A6 COL8A2 COMP CSTA CTSH CTTN CXCL10 CXCL13
CYP4B1 DCN DDOST DERL1 DHCR24 DHCR7 DPYSL2 DPYSL3 DUSP2 EBP ELOVL6 ENG ENOSF1 ERMP1 EYA2 FABP5 FAM3C FASN FBLN1 FERMT1 FGFR3 FKBP11 GPD1L GPRC5B HADH
HSP90AA1 HSP90AB1 HSP90B1 HSPA1A HSPA8 HSPD1 HSPH1 ICMT IGFBP7 ISYNA1 ITGA4 KCNH2 KCNMA1 KCTD12 KRT14 KRT5 LAGE3 LAMB1 LAPTM4B LGALS3BP LIG1 LIPA LRP8 LRPAP1 LYPLA1
LYZ MAT2A MGP MLEC MYBL2 MYCBP MYH11 NBL1 NCAPD3 NDUFB2 NDUFC2 NEFH NELL2 NES NFIB NPDC1 NREP NUCB1 NUP210 OAT OGFOD3 ORM1 P4HB PAK4 PARP1
PDIA4 PDIA6 PEBP1 PERP PFAS PHGDH PLBD1 PLXNB1 PODXL POP5 PPIC PRKDC PRNP PSAP PSAT1 PTGDS PTGIS PTMA PTN RARRES1 RBP4 RCN2 RDH11 RELN RGS4
RPN2 RRM2 RTN1 S100A2 SCD SCPEP1 SDC1 SDF4 SELENOW SFN SLIT2 SLPI SMC1A SQLE SRPX SRSF5 STMN1 TARP TCIRG1 TFDP1 TFRC THBS1 TM4SF1 TMEM50B TSPAN4
TUBB TUSC3 TXNDC9 TYMS UBE3C UXS1 VTCN1 YWHAB ZMIZ1 ZWINT
